Set: GPR156 knockdown 96h HT29
Species: Homo sapiens
Database: Enrichr library L1000 Kinase and GPCR Perturbations
Set type: genes differentially expressed after knockdown, knockout, mutation or overexpression of the named gene
Resource: https://clue.io/

Up-regulated or higher (300):
ACTR3, FGA, DUX4L8, NMUR1, SHH, OPRD1, OS9, FOSL2, LOC100506571, LOC157562, PVT1, ABHD8, ANP32CP, EPB41, WAPL, MT3, SIGLEC8, OR7A17, RC3H2, CD160, FAM215A, ASIC3, DGKQ, PCBP3, GALK2,
NDUFS4, P3H1, SAMD4A, NHP2, KDM4C, MAPK4, RNF13, RNF126, POU3F3, NCR2, ARL5A, RECQL5, MTCL2, CNOT4, EHBP1L1, ADCY1, TAF4, AVPR2, CHCHD7, TREH, NEUROG3, DCHS2, NPHS1, E2F2, PLEKHH3,
FRAS1, MKRN3, PLSCR2, PTPRS, DPEP3, ADCK2, GGT5, CHRNG, RETREG1, WDR82, WDR48, TSEN2, MRPL58, ZSCAN2, GTF2H4, DYNC1LI2, ZBTB7B, MRPL41, SLCO1C1, ANKRD2, RUVBL2, ZNF226, SKI, MAP3K10, ZSWIM1,
CAPN10, CELA2B, CADM3, CTIF, PFKL, NIPSNAP2, SIK3, RBFA, ZNF24, CCIN, ALPI, ATP1B2, GCLC, PER1, PAPPA2, SEMA6D, TASL, INTS3, SH3BGR, PLCD1, APPL1, NCAM1, RENBP, MT4, IDI2-AS1,
PHLDB1, VPS53, MAP4, VDAC1, CCR8, PCDH8, TMEM259, LMO7, NOP16, H4C7, OXCT1, ITPKC, CINP, SNX4, RELA, ZNF205-AS1, TPM3, HS6ST1, ASAP3, LYRM4, PUF60, AGRP, CHRNA4, CRTC1, LCN1,
CHIA, MAX, PADI4, GON4L, IL19, ATXN2, CBLB, HNRNPU, APOC3, FAH, JAK3, SLC26A2, STAT5A, BTBD18, KDM6B, RPL7, TGIF1, HBS1L, LHX2, TSKS, IL36A, HLA-DOA, RFX1, LARGE1, RTF1,
KIAA0485, SMARCD2, AGPS, SIX1, UBTF, PRMT7, ADARB2, AGR2, PLSCR3, GATA1, LOC145678, ZNF324B, CDKN2A-AS1, FOXN3, EMX1, GRM4, SRSF8, ZNF446, MYH6, FOXJ3, MOS, UBXN2B, TMEM8B, FMO6P, PNPO,
MATK, TFB2M, GCM1, FOXO3, ETV6, FN3K, STX18, ZKSCAN5, ATF6, PCDH1, RPP38, TSR1, LOC399491, RAI1, SRRM2, SH3GLB2, SLC26A1, PTGIR, NPIPB3, MST1L, RBP3, ANTKMT, IL12RB1, ZZEF1, CYP46A1,
FASLG, KRT33B, CHRNE, RGN, TRIM52, LMF1, S100A5, GTF3C4, UBE2D3, EIF5B, ATOSB, TBL2, DOCK6, NPC1, NDOR1, FGF22, TRIB1, DARS2, ZNF224, PSMD4, RDH8, DHDDS, KCTD17, TRIO, ADCYAP1R1,
GFOD1, EIF2S2, ZNRF4, GTF2IRD1, NIPAL3, PRR3, LOC100506935, DYRK1B, RBM10, PPFIA1, CYP2U1, GUCA1B, UCP3, RBBP9, CFAP70, DDN, PAXBP1, POLL, OR1D2, KCNA2, KCNA6, HOXA1, POM121L2, PLEC, COX7C,
FUT6, DHX32, NPTXR, PDCD11, IKZF1, UFL1, TMEM115, CLDN9, SEC31B, CDKL5, CASK, GSTT4, CPNE6, DCAF4, SND1-IT1, KLF15, PSD3, FAS, TPSG1, ZER1, SLC6A7, CACNB1, CRY1, SLC26A10P, RASA3,
RAB27A, ATP6V1D, PHKB, COPE, DKFZP434A062, PRSS23, SCRG1, SLITRK2, PLAAT2, ULK4, ZNF335, CDX2, VAV1, OR2H2, FAM234B, S100A12, RRS1, GSAP, PLA2G6, CCL1, SIT1, RGR, OR1F2P, CDH22, MELTF

Down-regulated or lower (300):
ABCA11P, ABCD4, ACACA, ACAT2, ACKR5, ADAMTS20, ADRA1A, AFG2B, AIPL1, ALX4, AMH, AMOT, APPBP2, ARMCX4, ATAD5, ATP6V1E1, AURKB, BCO1, BIRC7, BMP7, BRCA2, BTC, BUB1, C11orf58, C14orf93,
C1orf159, CALY, CAT, CCDC28A, CCDC30, CCDC40, CCNJ, CDC20, CDC27, CDC5L, CDC6, CDH13, CDH9, CENPO, CEP15, CEP97, CHD2, CLEC11A, CNN1, CNTN5, CRISP1, CSF1R, CYLC1, CYP2A13, DCUN1D4,
DHRS1, DHX30, DLEC1, DMAC2L, DOC2B, DSC3, E2F4, E2F6, E4F1, EBLN2, EFCAB6, EFNA5, EIF2D, ERCC6L, ETV7, FAM13C, FER1L4, FFAR3, FHL5, FKBPL, FOXE3, FOXN1, GABRA3, GCNT4, GDNF,
GFM1, GLE1, GLYAT, GMNN, GNAI3, GNPDA1, GOLGA6A, GOSR2, GPAA1, GPR135, GPR161, GPR162, GPR68, GPSM3, GRIK3, H2AX, H3C12, H3C3, H4C5, HGH1, HGSNAT, HIC2, HMGCR, HRH4, HROB,
HSPA8, IAPP, ICAM5, IFI44, IFNA14, IFNA7, IL12RB2, IL17A, IL18RAP, IL2, IL33, ILRUN, INPP5E, IPO9, ITGA2, KCNE5, KDM3B, KIF20B, KIF22, KIF2C, KRT83, KRTAP1-3, LAP3, LATS1, LBR,
LEMD3, LGALS13, LINC00474, LRRC40, LYZL6, MAGEB1, MAGEC3, MAML3, MAP6D1, MARK2, MAT1A, MATCAP2, MATR3, MCOLN3, MDFIC, MDM4, MED21, MFN1, MFSD6, MGC2752, MIS18BP1, MMP27, MORC3, MPHOSPH10, MS4A5,
MTMR8, MTNR1A, MYOF, NAGLU, NBR2, NDUFS3, NENF, NFYC, NKIRAS2, NKRF, NMNAT2, NPBWR2, NPHP1, NPHP4, NPL, NRIP3, NSG2, NSUN7, NT5DC3, NUBP2, NUP160, OR12D2, OR2C1, OR2J2, OR5I1,
OTC, OTUB1, P2RX1, PAPOLG, PARP4, PARVA, PAX4, PCDHA2, PCNX1, PDC, PGAP4, PGK2, PGRMC1, PHACTR4, PIMREG, PISD, PKDREJ, PLA2R1, POGZ, POLD1, PPP1R17, PREX2, PRKX, PRODH2, PRPF40A,
PRUNE1, PSMC3IP, PSMD1, PTPN1, RAB3GAP2, RAB40C, RAD51D, RASSF2, RASSF7, RASSF9, RHBDD3, RIMBP2, RNF122, RNH1, RPL21, RPN1, RPS12, RPS6, RSBN1, RUSC2, S1PR1, SEMA3D, SH3GL3, SH3TC2, SHARPIN,
SIRT4, SIVA1, SKIL, SLC14A2, SLC25A30, SLC66A1, SLC6A4, SLC9A2, SMARCA1, SMC4, SMC6, SNRNP27, SNRPA, SOCS7, SOX3, SP100, SPAG5, SPAM1, SPIN2A, SPP2, SPR, SRF, SRPK2, SSX7, ST3GAL6,
STRA6, SYT5, TARDBP, TBC1D15, TCF12, TCP11, TDRD1, TEDC2, THEM6, TIMELESS, TIMM10, TLL1, TLX3, TMCO1, TMCO6, TMEM151B, TMEM39B, TNFSF4, TOPBP1, TP53BP2, TRAIP, TRAPPC14, TRIM48, TRIM62, TSPAN7,
TTLL4, TUB, TUBD1, TUT1, TYRO3, UBAC1, UBE2E1, URB1, VPS28, WNT1, WRAP53, XKR8, YME1L1, ZBTB3, ZBTB48, ZBTB7C, ZCCHC4, ZMYM4, ZNF155, ZNF423, ZNF484, ZNF706, ZNF767P, ZNF821, ZPR1P1
